LJP009 HA1E 24H-GSK1059615-10
Homo sapiens, Enrichr library LINCS L1000 Chem Pert

Set type: genes differentially expressed after treatment with a drug or compound
Resource: https://clue.io/

Up-regulated or higher (24):
AKAP12, GDF15, H2BC12, LTB, SNAP25, H2BC12L, H2BC6, PODXL, DNAJA3, NEFL, DUSP6, HOXB6, TCL1A, CA2, SPTAN1, HOXB7, FGF9, DUSP1, FCER1A, SLC4A4, FPGS, SOX9, H2AC6, TMEM176B

Down-regulated or lower (37):
TACSTD2, KRT6A, CYP51A1, TXNDC9, MMP2, MAGEA3, LAPTM4B, HOPX, GALNT3, SCD, KRT5, MAGED1, LIPG, KRT13, HMGCS1, FGB, FBLN1, POLG2, GATA3, IDI1, SPTSSA, DPT, MFAP5, FADS1, KRT15,
ADH5, PERP, FGA, PDGFRL, SQLE, CCNE2, DHCR7, IL1R1, FGG, CADM1, IGFBP3, CTSC
